Set: CLK3 knockdown 96h HA1E
Species: Homo sapiens
Database: Enrichr library L1000 Kinase and GPCR Perturbations
Set type: genes differentially expressed after knockdown, knockout, mutation or overexpression of the named gene
Resource: https://clue.io/

Up-regulated or higher (300):
SEC14L4, MPIG6B, ARAP2, PDYN, MUL1, HNRNPA3, TMC7, ZHX3, RPS19, TBC1D29P, HEYL, ZNF205-AS1, MTMR8, OSBPL2, TMEM115, RAI1, ABHD8, FAM186A, SPACA9, RLBP1, IL21, THAP1, MCF2, FASTKD4, CCL25,
EIF5, FCN2, SYF2, CSNK1E, THSD4, MRPL41, USP19, ATXN2L, S1PR5, FGF16, CFAP46, HOXA3, MED8, PIK3R4, NIPAL2, GRIN1, IFNA21, C8B, RALGDS, ANGEL1, MCPH1, C3orf36, LCAT, PCNX1, RBMXL2,
DRICH1, NPRL2, KBTBD2, TSNAXIP1, DLGAP1, SMIM7, SPAG11B, CDK17, PPARD, ERP44, MPL, DYRK1B, DNAH2, TOR1A, RFX3, OR2C1, C2CD2, RIMS2, TNKS2, NF1, PRLH, RPL10, ASCL3, RAB11FIP2, SMC1A,
CARS1, ZNF8, ZNF510, MAPK8IP3, CES1, GPR135, OSGIN2, TCP10L3, CCDC30, MCFD2, TNS4, PTPN12, SLC24A2, HCG9, LRP2BP, KCNH4, OR3A3, RAP1GAP, CELP, WDR59, TMEM94, POU3F1, PRKCG, PMS2P4, VENTXP1,
TRMO, CYLD, GPR3, RRH, PLCH2, PLXNB1, DYNC2I1, HS3ST3B1, WAPL, INPP1, SRPK1, ADRB3, SPATA6L, MGC2752, SF3A3, LUC7L2, MTMR10, H4C4, KCNJ9, CCDC70, SLC4A5, GTPBP1, KIT, TUBA8, SLC2A4,
ZFHX2, ULK4, GPR157, PI4K2A, RPS15, DNAAF8, MICOS10P1, RPS14, PTPRJ, DCAF1, GPX5, LY6G6E, LENEP, GIPR, RHBDL1, SNX1, DENND4A, RXRB, ADAM30, SERPINB13, FOXJ1, LOC441601, POPDC2, FSTL4, RGS14,
ZNF227, ZER1, LOC282997, ANKRD26, RPS23, NAA35, PDE4C, TAS2R14, NR6A1, ZNF460, OMG, RC3H2, BMP8A, SIRT5, ZNF329, EFCAB6, ADARB2, MYCNOS, ZC2HC1C, THRA, KLHL11, GM2A, KLRG1, KLF17P1, NEURL1,
CCDC25, KPNA5, CCDC33, KIAA0087, API5, H2AP, IZUMO4, EDA2R, NFS1, ZBTB43, GCKR, DOCK9, UNC93A, AREG, ACTN3, ELL, PTPN1, COL19A1, GRM8, MAP1A, COQ7, CRB1, PRUNE1, NFATC4, NR5A1,
ZNF614, RBPJL, FAM182B, URB1, PXDN, SCN10A, PDE7B, ABT1, LOC647070, AGGF1, CPN2, SMOX, PRPH2, CHAT, KIR3DX1, LPAL2, BBS9, MC5R, TBXA2R, SGCG, PSMA2, PART1, MAPK13, BTRC, PPP2CB,
NMT1, ST7L, GRM5, MAP2K5, CTAGE9, KPNA1, CDKN2D, ETV3, FBXO42, ARL4D, MASP2, ALOXE3, OPN1SW, ZNF154, OR7A17, SCUBE3, CDKL2, AGAP2, RNF41, WIPI2, RNF8, PIDD1, REPS1, MED14, PARD6B,
P2RX2, BRS3, ZKSCAN8, DGKQ, ACVR1B, TMEM186, FFAR3, DRD2, QRICH1, RPL39, OSBPL7, CRISP1, HLA-DRB4, APC, B3GAT1, EML3, PLA2G6, IFT27, KCNA2, CORT, GPR21, TESPA1, STEAP1, GP6, ZNF671,
NKX2-5, LPCAT3, TREM1, ABCA2, ZBTB7B, RPS28, COLEC10, PRDM11, IKBKB, ZZEF1, GSTT4, GNAI1, LAMA1, WRNIP1, PDCD1, CCDC40, KRT9, TCEAL1, CLPX, KEAP1, CDK13, GABPA, ATG10, GJC2, SYNE1

Down-regulated or lower (300):
CCDC134 MYO7B ARMCX4 TBC1D22A SNX29P2 SNX16 MINAR1 LRAT LARP1 NIN NAGK TIMELESS FOXD2 GHSR COTL1 CYSLTR1 JMJD4 SSTR5 ENTPD2 CHML FEV MTNAP1 H4C8 SAMD14 ARHGAP11A
TAF4 HNF1A OVOL2 XYLB FOXP3 HMGB1 PGRMC1 CPSF1 HNRNPUL2 HSPB1 ME2 OTUD7B PKD2L1 FAH PKD2L2 KHDRBS1 RPL8 SLC12A4 H2BC13 RAD51 GFRA3 EN2 FANCA PAX3 IKZF4
RPL7 SUV39H2 ADAM2 ATF6B RCAN3 GTSE1 TLL1 SLC22A2 ARMC9 RPS6 SRRT ATP5F1A HGH1 DDAH1 MTARC2 HMGXB3 BPNT1 TGFB2 AUNIP ADAM20 PCBP1 MED9 KIAA1654 MMP17 RNPEPL1
BBS7 BICD1 CAMK2G SLC8B1 VASH2 SLC5A12 TBX6 SRSF2 NOS2 OTULINL KRT19P2 IST1 CCN1 PYGO1 REEP5 ABCD4 KCNK13 PGGT1B LILRB4 AAK1 TRAPPC9 VENTX TOP3A NEUROG1 PPARA
DENND4B AOC4P RNF2 ZSWIM8 SLC36A1 PCDHGA3 BUB1 PRKY MAP3K6 DMXL1 CEP72 KSR1 MCF2L2 RMND5B ABCD1 PCDHB17P SAMD4A HOXD10 MOS OGG1 VEGFB CCDC144A TBL1Y LINC01558 EIF4G2
PAPSS2 WDR62 SKA1 PVT1 CCN2 GAN CTC1 CUBN MYEF2 CDC25C IDI2-AS1 GFER ZNF613 SLC22A8 HDAC6 NVL NDST4 ST8SIA2 FBXL8 RREB1 NCAPH ANGPT4 TTTY2 KLF8 SMIM2
ZNF710 ZNF234 TUBA3C KLHL22 MYH15 ADAM19 ARMC7 IFNAR2 ZFTRAF1 RNLS CCT5 POLG NCLN SLC6A7 FZR1 PCDHB13 PRMT2 CLN6 TAGLN SRSF7 DNAJB12 ERCC2 RNF14 OR3A2 CLIC4
CENPI GNPDA1 SLC22A6 DDX3Y NOP56 CMKLR1 HECTD3 HIVEP3 BLVRA PIAS2 FUT5 SMARCE1 TRADD TUT1 OR2J2 CLCN1 PSMB5 POLR3G RAB3GAP2 MOSPD2 RENBP CEBPE H4C6 ZNF197 PAX5
COL4A1 LRTM1 DSCC1 LIMS3 IL23A CEMIP2 SLC2A6 KIF23 LIMK1 GPR63 HOXD12 TMEM238L NENF GPRIN2 CLTA SLC25A30 ARL15 DRG2 VAPB RNASEH2B ACTG1 SHMT1 SCLY CDY1 MLNR
SCNN1G PIGB USP22 GNAT3 IGHA1 FKBP15 POLR2L CYP20A1 CD180 HUNK SUPT20H KREMEN2 ZNF133 GNL3LP1 GFM1 CALCR IL9 PCDHA2 VPS4A ACADS VPS16 RHBDD3 HEATR3 PLAAT2 ZNF696
VSX1 CACNA1S THAP11 LZTS1 POLR3F ALX3 GRTP1 CASR ADAMTS13 LBX1 H4C13 EFNA5 FBXO24 LIMD1 PRICKLE3 SNX29 KHK RABIF TYMS CDKL5 NUP160 MON2 SHARPIN GGA3 PTGIR
VPS26C AMN CDC45 CAMKK2 PLSCR3 TONSL CDC14A TTC38 PKDREJ NSL1 HOXA11 TCF3 KLF12 DHX57 RBMS2 CLDN9 EXOSC1 SEMA4F GOLGA2P5 FGF22 TRPM3 NAGA PKMYT1 GLRA3 FGF8
